Set: Vhsv rbcs exposed immunoprecipitated proteomic, PMC6476978 (Table4)
Species: Homo sapiens
Database: Enrichr library Table Mining of CRISPR Studies
Study: PMC6476978
Set type: hits from tables of published CRISPR screens

Genes (30):
ACTB, ACTG1, ANXA6, APOB, APOE, AZGP1, BLMH, DZIP1, EEF1A1, FARSA, GAPDH, H2BC21, H3C13, HSPA8, IFIT5, MYH6, PIBF1, PRDX1, PSMA7, RIC8B, RPL15, RPL5, RPL7, RPS16, RPS26,
RPS4X, S100A9, SLK, TKT, TUBA1B
